CPC009 A549 6H-BRD-K46681113-10.0
Homo sapiens, Enrichr library LINCS L1000 Chem Pert

Set type: genes differentially expressed after treatment with a drug or compound
Resource: https://clue.io/

Up-regulated or higher (49):
- ABCD3 (ATP binding cassette subfamily D member 3)
- ABL1 (ABL proto-oncogene 1, non-receptor tyrosine kinase)
- ACTL7A (actin like 7A)
- ADCY2 (adenylate cyclase 2)
- ADH5 (alcohol dehydrogenase 5 (class III), chi polypeptide)
- ARHGAP28 (Rho GTPase activating protein 28)
- BATF (basic leucine zipper ATF-like transcription factor)
- BRD3OS (BRD3 opposite strand)
- CA12 (carbonic anhydrase 12)
- CAPN9 (calpain 9)
- CBFA2T2 (CBFA2/RUNX1 partner transcriptional co-repressor 2)
- CCT8 (chaperonin containing TCP1 subunit 8)
- CDH3 (cadherin 3)
- CFAP45 (cilia and flagella associated protein 45)
- CHM (CHM Rab escort protein)
- CHRDL1 (chordin like 1)
- CIZ1 (CDKN1A interacting zinc finger protein 1)
- CLPX (caseinolytic mitochondrial matrix peptidase chaperone subunit X)
- CLTA (clathrin light chain A)
- COL4A3 (collagen type IV alpha 3 chain)
- CR2 (complement C3d receptor 2)
- DLGAP1 (DLG associated protein 1)
- DLGAP4 (DLG associated protein 4)
- DSG2 (desmoglein 2)
- DTL (denticleless E3 ubiquitin protein ligase adapter)
- FBXO11 (F-box protein 11)
- FBXO24 (F-box protein 24)
- FOXM1 (forkhead box M1)
- GBE1 (1,4-alpha-glucan branching enzyme 1)
- GGCX (gamma-glutamyl carboxylase)
- HEMK1 (HemK methyltransferase 1, mitochondrial release factors N(5)-glutamine)
- HYAL4 (hyaluronidase 4)
- INTS9 (integrator complex subunit 9)
- ITGB1BP1 (integrin subunit beta 1 binding protein 1)
- ITGB5 (integrin subunit beta 5)
- KIAA0753 (KIAA0753)
- LSM14A (LSM14A mRNA processing body assembly factor)
- LST1 (leukocyte specific transcript 1)
- MARS1 (methionyl-tRNA synthetase 1)
- NAXD (NAD(P)HX dehydratase)
- NCR1 (natural cytotoxicity triggering receptor 1)
- NOTCH1 (notch receptor 1)
- NPHP4 (nephrocystin 4)
- NQO2 (N-ribosyldihydronicotinamide:quinone dehydrogenase 2)
- PPP1R14B (protein phosphatase 1 regulatory inhibitor subunit 14B)
- TOR1AIP1 (torsin 1A interacting protein 1)
- TRIM13 (tripartite motif containing 13)
- ZNF821 (zinc finger protein 821)
- ZNF83 (zinc finger protein 83)

Down-regulated or lower (29):
- ABCC8 (ATP binding cassette subfamily C member 8)
- ACSBG1 (acyl-CoA synthetase bubblegum family member 1)
- AGXT (alanine--glyoxylate aminotransferase)
- AP1M2 (adaptor related protein complex 1 subunit mu 2)
- ARFRP1 (ARF related protein 1)
- ARHGAP25 (Rho GTPase activating protein 25)
- ARID5B (AT-rich interaction domain 5B)
- BAHCC1 (BAH domain and coiled-coil containing 1)
- BMP15 (bone morphogenetic protein 15)
- CALM1 (calmodulin 1)
- CD86 (CD86 molecule)
- CHD8 (chromodomain helicase DNA binding protein 8)
- CLDN7 (claudin 7)
- DAXX (death domain associated protein)
- DR1 (down-regulator of transcription 1)
- DYNLT1 (dynein light chain Tctex-type 1)
- EED (embryonic ectoderm development)
- GOLPH3 (golgi phosphoprotein 3)
- GPAA1 (glycosylphosphatidylinositol anchor attachment 1)
- IL16 (interleukin 16)
- KAT7 (lysine acetyltransferase 7)
- MELK (maternal embryonic leucine zipper kinase)
- PPWD1 (peptidylprolyl isomerase domain and WD repeat containing 1)
- PRY (PTPN13 like Y-linked)
- RAB11FIP2 (RAB11 family interacting protein 2)
- SH3BP5 (SH3 domain binding protein 5)
- SYK (spleen associated tyrosine kinase)
- UBE3C (ubiquitin protein ligase E3C)
- XBP1 (X-box binding protein 1)
